Organism: Homo sapiens
Source: Harmonizome dataset Tahoe Therapeutics Tahoe 100M Perturbation Atlas
Set type: drug perturbation
Association: gene-drug perturbation associations by differential expression of gene following drug perturbation
Measurement: gene expression by RNA-seq

Increased expression (100):
- NALF1 (NALCN channel auxiliary factor 1)
- FN1 (fibronectin 1)
- MT2A (metallothionein 2A)
- TRIO (trio Rho guanine nucleotide exchange factor)
- EXT1 (exostosin glycosyltransferase 1)
- ENO1 (enolase 1)
- ABCA1 (ATP binding cassette subfamily A member 1)
- PHACTR1 (phosphatase and actin regulator 1)
- PLOD2 (procollagen-lysine,2-oxoglutarate 5-dioxygenase 2)
- FLNB (filamin B)
- HSP90AA1 (heat shock protein 90 alpha family class A member 1)
- KLF7 (KLF transcription factor 7)
- COL5A1 (collagen type V alpha 1 chain)
- RBMS3 (RNA binding motif single stranded interacting protein 3)
- ABI3BP (ABI family member 3 binding protein)
- DCBLD2 (discoidin, CUB and LCCL domain containing 2)
- CD44 (CD44 molecule (IN blood group))
- DST (dystonin)
- TMSB10 (thymosin beta 10)
- GBE1 (1,4-alpha-glucan branching enzyme 1)
- PALM2AKAP2 (PALM2 and AKAP2 fusion)
- RAD51B (RAD51 paralog B)
- SEMA5A (semaphorin 5A)
- PODXL (podocalyxin like)
- IMMP2L (inner mitochondrial membrane peptidase subunit 2)
- SIPA1L3 (signal induced proliferation associated 1 like 3)
- NAV1 (neuron navigator 1)
- ZBTB20 (zinc finger and BTB domain containing 20)
- LPP (LIM domain containing preferred translocation partner in lipoma)
- SMYD3 (SET and MYND domain containing 3)
- FNDC3B (fibronectin type III domain containing 3B)
- SDK1 (sidekick cell adhesion molecule 1)
- TENM3 (teneurin transmembrane protein 3)
- ERBIN (erbb2 interacting protein)
- NAV2 (neuron navigator 2)
- UACA (uveal autoantigen with coiled-coil domains and ankyrin repeats)
- ASAP1 (ArfGAP with SH3 domain, ankyrin repeat and PH domain 1)
- ABL2 (ABL proto-oncogene 2, non-receptor tyrosine kinase)
- GLIS3 (GLIS family zinc finger 3)
- VIM (vimentin)
- AGAP1 (ArfGAP with GTPase domain, ankyrin repeat and PH domain 1)
- SLC12A8 (solute carrier family 12 member 8)
- ZC3HAV1 (zinc finger CCCH-type containing, antiviral 1)
- EGFR (epidermal growth factor receptor)
- F3 (coagulation factor III, tissue factor)
- ZEB2 (zinc finger E-box binding homeobox 2)
- FHIT (fragile histidine triad diadenosine triphosphatase)
- VCL (vinculin)
- SBF2 (SET binding factor 2)
- EGR1 (early growth response 1)
- ANXA2 (annexin A2)
- CCBE1 (collagen and calcium binding EGF domains 1)
- SAMD12 (sterile alpha motif domain containing 12)
- FLNA (filamin A)
- PLCB4 (phospholipase C beta 4)
- CUX1 (cut like homeobox 1)
- MYO1E (myosin IE)
- AKT3 (AKT serine/threonine kinase 3)
- PRELID2 (PRELI domain containing 2)
- RAI14 (retinoic acid induced 14)
- CASK (calcium/calmodulin dependent serine protein kinase)
- LRMDA (leucine rich melanocyte differentiation associated)
- OSMR (oncostatin M receptor)
- RABGEF1 (RAB guanine nucleotide exchange factor 1)
- SRGAP1 (SLIT-ROBO Rho GTPase activating protein 1)
- TANC2 (tetratricopeptide repeat, ankyrin repeat and coiled-coil containing 2)
- DDAH1 (dimethylarginine dimethylaminohydrolase 1)
- HLA-A (major histocompatibility complex, class I, A)
- PHLDB2 (pleckstrin homology like domain family B member 2)
- UBE2E2 (ubiquitin conjugating enzyme E2 E2)
- TFPI (tissue factor pathway inhibitor)
- VEGFC (vascular endothelial growth factor C)
- WWOX (WW domain containing oxidoreductase)
- MECOM (MDS1 and EVI1 complex locus)
- MICAL2 (microtubule associated monooxygenase, calponin and LIM domain containing 2)
- EIF2S2 (eukaryotic translation initiation factor 2 subunit beta)
- STC2 (stanniocalcin 2)
- MAML2 (mastermind like transcriptional coactivator 2)
- SMC4 (structural maintenance of chromosomes 4)
- MYLK (myosin light chain kinase)
- SMURF2 (SMAD specific E3 ubiquitin protein ligase 2)
- TM9SF4 (transmembrane 9 superfamily member 4)
- RPS3 (ribosomal protein S3)
- DIAPH3 (diaphanous related formin 3)
- MAP4K4 (mitogen-activated protein kinase kinase kinase kinase 4)
- LOXL2 (lysyl oxidase like 2)
- TNS3 (tensin 3)
- SULF1 (sulfatase 1)
- CAVIN1 (caveolae associated protein 1)
- THSD4 (thrombospondin type 1 domain containing 4)
- BZW1 (basic leucine zipper and W2 domains 1)
- FOXP1 (forkhead box P1)
- ZNF804A (zinc finger protein 804A)
- FER (FER tyrosine kinase)
- PDE10A (phosphodiesterase 10A)
- PTPRG (protein tyrosine phosphatase receptor type G)
- COL27A1 (collagen type XXVII alpha 1 chain)
- ITGA3 (integrin subunit alpha 3)
- GANAB (glucosidase II alpha subunit)
- WNT5B (Wnt family member 5B)

Decreased expression (100):
GAPDH, UGCG, HSP90B1, HSPA5, DEK, FTL, HLA-B, ADM, CANX, MARCKS, PABPC1, UBC, NDRG1, TSC22D2, SPAG9, GOLGA4, IGFBP3, NUP58, POTEF, B2M, LOC112694756, EIF1, SQSTM1, FXR1, ACTG1,
LMAN1, ERO1A, S100A10, RLF, BRD2, TPD52, SOD2, SF3B2, NOP58, USP3, TMSB4X, RYBP, QKI, TXNRD1, MAP1LC3B, TFG, CCNL1, WTAP, GOLGB1, PIK3C2A, UBA6, PPDPF, MT1X, RPL35A, RPS6,
RIOK3, MAP4K5, PSIP1, WAC, BHLHE40, PTBP3, H1-4, JUN, DPM1, NAP1L4, COPB1, USP12, ADAM9, RND3, MARCHF6, GOLT1B, KMT2E, RICTOR, RSRC2, RHEB, WDR45B, DNAJC3, RBPJ, ANKRD10, ANKRD33B,
TRAM1, AHNAK, SLC2A3, TPX2, ATP5F1B, PAPOLA, HMGCS1, NPEPPS, P4HB, STAU1, NAA50, DHX36, GNAS, INSIG1, ZC3H15, YBX1, RAD23B, CALR, OPTN, EPS8, ABTB2, VAPA, BRD4, IARS1, MLF1

Set: Tetracycline (hydrochloride)_J82
Tetracycline (hydrochloride) perturbation in J82 cell line (Tahoe Therapeutics)
